# CPC013 PC3 6H-s1175-10.0

Organism: Homo sapiens
Source: Enrichr library LINCS L1000 Chem Pert
Set type: genes differentially expressed after treatment with a drug or compound
Resource: https://clue.io/

Up-regulated or higher (38):
AKAP8L, AKAP9, ALPG, ATG4B, CCDC25, CNGB3, CORO1A, CYP51A1, DECR2, DICER1, DMWD, ERBIN, FNBP1, GAPDH, GGCX, HAX1, HBB, HSP90B1, HSPH1, IGHM, MELK, NPEPL1, NQO2, PATZ1, PAX8,
PHGDH, PKLR, POLG2, PRB1, PTK2B, REEP4, RITA1, RNH1, RPA1, RREB1, STIMATE, TAX1BP1, ZNF586

Down-regulated or lower (17):
- ACSBG1 (acyl-CoA synthetase bubblegum family member 1)
- ALOX5AP (arachidonate 5-lipoxygenase activating protein)
- AMDHD2 (amidohydrolase domain containing 2)
- APOE (apolipoprotein E)
- ARID5B (AT-rich interaction domain 5B)
- BCL6 (BCL6 transcription repressor)
- C2orf68 (chromosome 2 open reading frame 68)
- C2orf72 (chromosome 2 open reading frame 72)
- CARMIL1 (capping protein regulator and myosin 1 linker 1)
- CDC42BPA (CDC42 binding protein kinase alpha)
- CENPS (centromere protein S)
- CHN2 (chimerin 2)
- CTTN (cortactin)
- CXCR5 (C-X-C motif chemokine receptor 5)
- EFR3B (EFR3 homolog B)
- EIF2B3 (eukaryotic translation initiation factor 2B subunit gamma)
- PLCB3 (phospholipase C beta 3)
